Organism: Homo sapiens
Source: Enrichr library RummaGEO DrugPerturbations 2025
Set type: genes differentially expressed after treatment with a drug or compound
Resource: https://rummageo.com/

Up-regulated or higher (491):
ABHD12, ACAA1, ACAD9, ACKR3, ACOT7, ACOT8, ACOX3, ACSF3, ACSL5, ACTN1, ADCY8, ADIRF, ADORA2B, ADRA2C, AGPAT3, AGR2, AIMP2, AKAP17A, AKR1C1, AKR1C2, AKR1C3, AKR7A2, ALG12, ALKBH5, ALOX5,
ALPG, ALYREF, ANGPTL4, ANKRD35, ANKRD9, ANTKMT, ANXA8L1, AP5S1, ARAP1, ARC, ARF1, ARHGAP23, ARHGEF10L, ARPC1B, ASCL2, ATG4B, ATP6V0C, ATP6V0E2, ATP6V1B1, BAD, BAIAP2, BAIAP3, BBLN, BBS2, BHLHE41,
BICDL2, BLOC1S4, BMP7, BPIFB1, BRAT1, BSCL2, BSG, BST2, C19orf25, C1orf159, C1QTNF6, C8orf82, CA9, CAB39L, CARD10, CARD19, CARHSP1, CBFA2T2, CBR1, CCND3, CCNF, CD82, CD9, CDIPT, CEACAM1,
CEACAM5, CEACAM6, CES2, CHID1, CHMP6, CHPF, CHST12, CIB1, CLCN7, CLDN4, CLDN7, CLIC3, CNNM1, CNNM3, COL18A1, COMMD5, COMT, COMTD1, COQ4, COQ8A, COQ8B, CORO7-PAM16, COX14, COX5B, COX6A1,
CPTP, CRELD2, CRIP2, CRLF1, CSNK1G2, CST3, CTSH, CUL9, CXCL17, CXXC1, CXXC5, CYBA, CYP2J2, CYP4F22, CYSTM1, D2HGDH, DBNL, DEF6, DEFB1, DEGS2, DGCR2, DHRS11, DHRS13, DHRS9, DHX30,
DIDO1, DIP2A, DNAJA3, DNPEP, DNPH1, DOK4, DPEP3, DPM3, DTYMK, DUOXA1, DUSP9, DVL1, DYNLRB1, E4F1, ECHS1, ECI1, EEF1D, EFHD2, EFNB1, EHD1, EPDR1, EPHB6, EPN3, ETFB, FAAP100,
FABP4, FABP6, FAM114A1, FAM234A, FANCA, FASN, FASTK, FASTKD4, FBLN1, FCRLB, FDXR, FGD3, FGFR3, FKBP8, FNDC10, FOS, FSCN1, FURIN, FUT3, FXYD3, GAK, GATA5, GATD3, GCDH, GMDS,
GMEB2, GPAA1, GPD1L, GPR157, GPR27, GPX1, GPX2, GRHL1, GRIN2D, GSTT2B, H2AC19, H2AJ, HACL2, HAGHL, HCAR2, HIGD2A, HIP1R, HLA-E, HMG20B, HMX1, HPS1, HS6ST1, HSF1, HSPA1B, ID1,
ID3, IDH1, IFT140, IGFL1, IL20RA, IMPA2, INKA1, IRAK1, ISYNA1, ITGB5, ITM2C, IVL, JAG2, JTB, KANK3, KCNH4, KCNN4, KCNS3, KCTD5, KDM4B, KIAA0930, KLK8, KREMEN2, LAGE3, LAMA5,
LAMTOR4, LEMD2, LETM1, LGALS9C, LGMN, LKAAEAR1, LOC102724560, LRATD1, LRPAP1, LRRC26, LRRC47, LRRC8A, LSR, LTC4S, LZTS2, MAEA, MAGEA1, MALL, MAN2A2, MAN2B2, MANEAL, MAPK13, MAPK7, MAZ, MB,
MCCC1, MCM3AP, MEAK7, MED15, MEST, MISP, MKNK2, MMAB, MMEL1, MMRN2, MPRIP, MPV17, MRI1, MROH1, MRPL43, MRPS11, MSRB1, MSX1, MTG2, MUC20, MYEOV, MYH14, MZT2B, NCBP2AS2, NDOR1,
NDRG1, NDUFS7, NELFA, NHERF1, NHP2, NICOL1, NME1-NME2, NOTCH1, NOTCH3, NPRL3, NR1H2, NRTN, NSMCE1, NSUN5, OAS1, OAZ1, OPLAH, OSBP2, OVOL1, PACSIN3, PALM, PCED1A, PCSK1N, PDXDC1, PDXK,
PEDS1, PEDS1-UBE2V1, PEX6, PGF, PGP, PIAS3, PIEZO1, PIGG, PIM3, PIR, PITX1, PIWIL1, PLA2G2A, PLA2G2F, PLEKHA7, PLEKHH3, PLIN3, PLIN4, PLPP2, PLPPR2, PMPCA, POLGARF, POLH, POLR3K, POTEF,
PPAN-P2RY11, PPARD, PPP1R16A, PPP1R26, PPP2R3B, PRMT2, PROM2, PRR7, PRXL2A, PTBP1, PTGES, PTK6, PTPRF, PXMP2, PXMP4, PYCR2, R3HDM4, RAB11FIP3, RAB26, RAB43, RABAC1, RAD23A, RAPGEFL1, RAVER1, RBCK1,
RBM38, RDH13, RECQL4, REEP4, REPIN1, REX1BD, RGS12, RGS16, RGS19, RHBDD2, RHOT2, RIPK4, RNASE12, RNASEH1, RNASEH2A, RNASET2, RNF126, RNF187, RNF4, RNPEPL1, RNPS1, RPLP1, RPP21, RPS28, RXRA,
S100A14, S100A9, SAMD11, SAPCD2, SCAND1, SCD, SCRIB, SCRN2, SDC1, SDCBP2, SEMA4A, SERF2, SERPINE1, SFI1, SGSM3, SH3TC1, SHC1, SHISA5, SHMT1, SIGMAR1, SIVA1, SLC12A9, SLC19A1, SLC29A3, SLC2A1,
SLC2A8, SLC35A2, SLC38A10, SLC39A4, SLCO4A1, SMDT1, SNTA1, SNU13, SOX18, SPATA20, SPIDR, SPINK4, SPPL2A, SPRR3, SREBF1, SRXN1, SSU72, ST3GAL5, STEAP3, STK11, STK25, STRN4, SUN2, SYT8, TAPBP,
TBC1D10A, TBX1, TEDC1, TELO2, TGFBR3, THAP11, THEM6, TIAM1, TLE6, TMC6, TMED1, TMEM11, TMEM129, TMEM134, TMEM184B, TMEM201, TMEM259, TMEM44, TMPRSS4, TMSB4X, TMT1A, TMUB2, TNIP2, TOLLIP, TOR4A,
TPD52L2, TRABD, TRAK1, TRAPPC12, TRAPPC6A, TRIOBP, TRIP6, TRPM2, TSEN34, TSPAN1, TSPAN14, TSPO, TTLL12, TUBB2A, TUBGCP2, TYSND1, UBE2J2, UBL4A, UGT1A6, UPK1A, UPK1B, UPK3BL1, UQCC4, UQCR10, UQCRQ,
USP22, VSIG2, VWA1, VWA7, WFS1, WNT10A, WNT11, WRAP73, WRNIP1, ZDHHC12, ZFP41, ZFPL1, ZNF488, ZNF76, ZNRF1, ZWINT

Down-regulated or lower (1368):
AADAT AASS ABCA1 ABCA5 ABCB7 ABI2 ABL2 ACAA2 ACSL4 ACTBL2 ADAM22 ADAM9 ADAMTS1 ADAMTS12 ADAMTS6 ADAMTS9 ADGRG6 ADGRL2 ADH5 ADIPOR2 ADNP ADNP2 ADRB2 AFAP1L1 AFDN
AFF4 AFG2A AFTPH AGMAT AGO1 AGO3 AHCTF1 AHI1 AIDA AJUBA AKAP11 AKAP12 AKAP5 AKAP9 AKIRIN1 AKT3 ALCAM ALDH7A1 ALKBH8 ALMS1 ALS2 ALX1 AMOT AMOTL1 ANKIB1
ANKRD1 ANKRD17 ANKRD18B ANKRD33B ANKRD40 ANKRD50 ANO1 ANP32A ANP32B ANTXR1 ANTXR2 ANXA1 ANXA3 ANXA5 AOX1 AP3M2 AREG ARHGAP21 ARHGAP29 ARHGAP42 ARHGEF12 ARHGEF28 ARHGEF37 ARID4B ARIH1
ARL4A ARMCX1 ARMCX2 ARMCX4 ARMCX5 ARPIN-AP3S2 ASAH2B ASH1L ASNS ASXL2 ATF3 ATF7 ATF7IP ATG2B ATL3 ATM ATP11C ATP1B1 ATP2A2 ATP6V1D ATRX ATXN7 AVL9 AXL B3GALNT1
B3GALNT2 B3GNT5 B4GALT5 BACE1 BAG2 BARX2 BAZ1A BAZ1B BAZ2B BCAT1 BCHE BCL11B BCL2 BCL2A1 BCL2L11 BCLAF1 BDH2 BDP1 BIRC2 BIRC3 BLOC1S6 BLTP1 BMAL2 BMP2K BOD1
BOD1L1 BORA BPTF BRAF BRCA1 BRD10 BRIP1 BRIX1 BRK1 BRWD3 BUB1B C12orf75 C1orf74 C8orf88 C9orf72 CABYR CACHD1 CACNA2D1 CALD1 CALU CAMSAP2 CAPRIN1 CAPRIN2 CASP1 CASP2
CASP8 CAV1 CAVIN4 CBL CBX1 CBX5 CCAR1 CCDC14 CCDC50 CCDC59 CCDC71L CCDC77 CCDC80 CCDC82 CCDC88A CCDC93 CCL13 CCL20 CCN3 CCNB1IP1 CCNI CCNK CCNT1 CCZ1B CD109
CD274 CD44 CD55 CD59 CDC16 CDC25A CDC27 CDC40 CDC42BPA CDC42EP3 CDC42SE1 CDCA2 CDCA7L CDH2 CDK12 CDK13 CDK14 CDK19 CDK6 CDK8 CDKAL1 CDKL2 CDKN2AIP CDKN2B CDV3
CEMIP2 CENPE CENPF CENPI CEP15 CEP170 CEP295 CEP57 CEP76 CEP78 CEP95 CERT1 CFAP97 CFH CFLAR CGAS CHAMP1 CHD1 CHD7 CHEK1 CHML CHORDC1 CHST11 CIBAR1 CKAP2L
CLCN3 CLMP CLNS1A CLSPN CMBL CMIP CNKSR2 CNN3 CNOT6L CNOT9 CNRIP1 CNTLN CNTRL COCH COL12A1 COL5A2 COLEC11 COPG2 CPLANE1 CPM CSDE1 CSGALNACT1 CSNK1G1 CSNK2A2 CSRNP2
CSRP2 CSTF3 CTHRC1 CTNNAL1 CTR9 CTSC CTSO CTSS CTTNBP2NL CUL3 CUL4B CWC27 CWF19L2 CXCL1 CXCL2 CXCL3 CYB5D1 CYBRD1 CYP2U1 CYYR1 DAB2 DAND5 DAPP1 DCBLD1 DCBLD2
DCP1A DDAH1 DDHD2 DDI2 DDIAS DDIT4L DDX17 DDX18 DDX3Y DDX46 DDX52 DDX56 DENND11 DENND4A DENND6A DHX33 DHX34 DHX36 DHX40 DIXDC1 DLG1 DLX1 DLX2 DMRTA1 DMRTA2
DMTF1 DMXL2 DNAJA1 DNAJC10 DNAJC13 DNAJC2 DNAJC24 DNAJC7 DOCK11 DOCK2 DOCK7 DPP4 DPYSL3 DRC11 DSC3 DSE DSEL DSG3 DUS4L DUSP4 DYNC1I2 DYNC2H1 DYNLL2 DYRK1A DZIP1
E2F3 EDN1 EEF1B2 EFEMP1 EFNB2 EGFR EHBP1 EHF EIF2AK4 EIF2S2 EIF3E EIF3M EIF4B EIF4G2 EIF5 EIF5B ELAVL2 ELK4 ELOF1 ELOVL2 ELOVL4 ELOVL5 ELOVL6 ELP2 EMSY
ENAH ENC1 ENTPD1 EP400 EPB41L2 EPC1 EPC2 EPG5 EPGN EPHA4 ERAP1 ERLIN2 ERN1 ERRFI1 ESM1 ETF1 ETS1 ETV1 ETV3 EVA1A EXOSC9 EYA3 EZH2 F2R F2RL1
F3 FAM111A FAM13B FAM171B FAM220A FAM221A FANCD2 FAXC FBXO11 FBXO32 FBXW2 FERMT1 FERMT2 FEZ2 FGD4 FGD6 FHDC1 FIGN FILIP1L FKBP14 FKTN FLII FLRT2 FLT1 FMN1
FMNL2 FNBP1L FNIP1 FNTA FRAS1 FRK FRMD6 FRYL FRZB FST FSTL1 FUBP1 FUT8 FUT9 FXR1 FZD4 G0S2 GABARAPL1 GABPB1 GADD45A GALC GALNT15 GARS1 GATAD1 GCNT2
GDA GDF11 GDPD1 GFPT2 GGNBP2 GINS4 GIPC2 GJA1 GJD3 GLCE GLI2 GLIPR1 GLIPR2 GLIS3 GLRX GNB4 GNG2 GNL3 GOLIM4 GOPC GPAM GPATCH11 GPATCH2L GPBP1 GPC4
GPR107 GPR137C GPR161 GPRC5B GPX7 GPX8 GREB1L GREM1 GSAP GSDME GSK3B GSTCD GTF2F2 GTF3C4 GTPBP10 GUCY1B1 GULP1 GXYLT2 HACD4 HAUS1 HAUS2 HBEGF HDAC2 HDGFL3 HEPHL1
HERC5 HIPK1 HIPK2 HIVEP1 HIVEP2 HMGA2 HMGCR HMGCS1 HMGN5 HMGXB4 HMMR HNMT HNRNPA1 HNRNPA3 HNRNPH1 HNRNPUL2 HOXA9 HOXB3 HOXD13 HPS5 HPSE HS2ST1 HSP90AA1 HYCC1 HYLS1
IARS1 ICE1 IFI16 IFI44 IFNE IFRD1 IFTAP IGF2BP2 IGFBP7 IGFBPL1 IKZF3 IKZF4 IL13RA1 IL17RD IL18R1 IL1A IL1B IL23A IL31RA IL36R IL6ST IL7R INA INSYN2B INTS6L
INTU IPO5 IPO7 IPO8 IQGAP2 ISL1 ITGA1 ITGA2 ITGA6 ITGAV ITGB8 IVNS1ABP JADE3 JAG1 JCAD JMJD1C JRKL KANSL1L KAT6A KATNAL1 KBTBD2 KCNJ15 KCTD14 KCTD9 KDM1B
KDM6A KDM7A KIAA1549L KIAA1671 KIDINS220 KIF14 KIF1B KIF21A KIF2A KIF3A KIFAP3 KIRREL1 KITLG KLF11 KLF7 KLHDC10 KLHL23 KLHL5 KLHL9 KMT2A KMT2E KNL1 KPNA4 KPNB1 KRR1
KRT6A KRT6B KRT6C KTN1 KYNU L3MBTL3 LAMA1 LAMA4 LARP1B LARP7 LEF1 LIG4 LIN9 LMAN1 LOXL4 LPAR1 LPAR3 LPL LPXN LRCH2 LRP12 LRP6 LRPPRC LRRC4 LRRC63
LRRC8C LRRN1 LSM1 LTV1 LUC7L3 LUZP1 LY75-CD302 LYPD6 MACF1 MACO1 MAK16 MALT1 MAMDC2 MAML2 MAN1A2 MAP1B MAP3K20 MAP4K4 MAP4K5 MAP7D3 MAPK6 MAPRE2 MARCHF6 MB21D2 MBD4
MC4R MCFD2 MCL1 MCM8 MCOLN3 MED13 MED13L MED14 MED17 MEGF9 METAP2 MEX3A MEX3C MGARP MGAT5 MIB1 MKLN1 MKRN2 MLH3 MLLT10 MLLT11 MMGT1 MMP1 MMP12 MNS1
MOB3B MOXD1 MPHOSPH8 MPZ MSANTD3-TMEFF1 MSANTD4 MSI2 MSL1 MSN MTAP MTARC1 MTERF1 MTF2 MTHFD2 MTMR2 MTNAP1 MTRF1L MTURN MTUS1 MTX3 MUCL3 MUSK MXRA5 MXRA7 MYB
MYCBP2 MYO5C NAA15 NAB1 NAP1L1 NAV1 NAV2 NAV3 NBPF8 NCBP3 NCOA7 NECTIN3 NEDD4 NEDD4L NEK1 NEK4 NEMP1 NETO1 NETO2 NEU3 NEURL1B NF1 NFIB NFYA NIBAN1
NID1 NIFK NIN NIPBL NKAPD1 NKRF NKX3-1 NKX6-1 NLK NLN NMNAT2 NMNAT3 NMU NOL11 NOL8 NPM1 NR4A2 NREP NRG1 NRIP3 NRP1 NSA2 NSD3 NSRP1 NT5E
NUAK1 NUCKS1 NUFIP2 NUP153 NUP155 NUP160 NUP43 NUP50 NUS1 NXPH2 OCRL OGA OGT ONECUT2 OPHN1 OSBPL6 OSMR OTUD4 OTUD7B OXCT1 PABIR2 PABPC1 PABPC4 PABPC4L PAFAH1B1
PAIP1 PALLD PALM2AKAP2 PALS1 PALS2 PAN3 PANK3 PANX1 PAPPA2 PARP14 PARP8 PARVA PATL1 PBDC1 PBRM1 PCBP2 PCDH10 PCDH18 PCDH20 PCDHB10 PCDHB11 PCDHB8 PCDHGA1 PCF11 PCM1
PCNX1 PCNX2 PCNX4 PDCD1LG2 PDE4B PDE5A PDE7A PDGFC PEAK1 PEG10 PEX26 PFKFB2 PGAP4 PGBD1 PGM2L1 PHACTR3 PHF14 PHF20 PHF3 PICALM PID1 PIGU PIK3CG PIK3R3 PIKFYVE
PIP5K1A PITX2 PKN2 PKP4 PLA2G7 PLAA PLAGL1 PLBD1 PLCXD2 PLEKHA2 PLEKHA5 PLEKHA8 PLEKHG4B PLEKHH2 PLIN2 PLK2 PLPP6 PLRG1 PLS3 PLXDC2 PMAIP1 PMPCB PNN PODXL POGLUT2
POGLUT3 POGZ POLG2 POPDC1 POPDC3 PPFIBP1 PPID PPIG PPIL4 PPM1A PPP1R8 PPP2CB PPP2R2A PPP3CA PPP3CB PPP3R1 PPP6C PPP6R3 PPTC7 PRDM1 PRDM2 PRDM8 PRELID3A PRIM1 PRKAB2
PRKAR2A PRKD3 PROC PROSER1 PRR11 PRR5L PRRC2C PRTG PSAT1 PSIP1 PSME4 PSTPIP2 PTGFR PTGR1 PTN PTPN12 PTPN13 PTPN14 PTPN21 PTPRG PTX3 PUM2 PUS3 PYGO1 QNG1
QPCT QSER1 QSOX2 R3HDM1 RAB12 RAB2B RAB31 RAB33B RAB3B RAB3GAP1 RAB3GAP2 RABEP1 RABGGTB RAET1L RAI14 RALA RANBP17 RANBP2 RANBP6 RANBP9 RAP1GDS1 RAP2A RAP2C RAPGEF2 RAPGEF5
RAPGEF6 RAPH1 RASAL2 RASSF3 RASSF8 RASSF9 RAVER2 RBFOX2 RBM22 RBM25 RBM26 RBM27 RBMS2 RBMX RBMX2 RC3H2 RCAN2 RCOR1 RECK REL RESF1 REV3L RFX3 RFX7 RGMB
RGS4 RHOBTB1 RIC1 RICTOR RIGI RIMKLB RINT1 RLF RLIM RMP24 RMP64 RNASE3 RND3 RNF111 RNF144A RNF145 RNF146 RNF152 RNF169 RNF175 RNMT ROBO1 RPE65 RPL17-C18orf32 RPL21
RPL22 RPL22L1 RPL39 RPL5 RPL9 RPS13 RPS24 RPS3A RPS6KB1 RRAGC RRM1 RRP15 RSBN1L RSF1 RTN3 RTRAF RTTN RUNX1 RWDD2B RYBP RYR2 S100PBP SAA2-SAA4 SAAL1 SALL2
SAMD12 SAMHD1 SAV1 SBDS SBNO1 SCAF8 SCN8A SCRN1 SDAD1 SEC11A SEC14L1 SEC63 SECISBP2 SECISBP2L SELENOI SEMA3A SENP1 SENP5 SEPTIN11 SERPINB1 SERPINB2 SERPINB7 SERPINB8 SERPINB9 SERPINE2
SERTAD2 SET SETD5 SETD7 SETX SF3B1 SFRP1 SGK1 SHISA2 SHPRH SIK2 SIX4 SLC11A2 SLC16A1 SLC16A9 SLC22A15 SLC23A1 SLC25A2 SLC25A20 SLC25A21 SLC25A30 SLC25A37 SLC26A2 SLC30A4 SLC35B4
SLC35G2 SLC38A1 SLC38A4 SLC4A7 SLC6A15 SLC7A11 SLC7A6 SLC8A1 SLFN12 SLFN13 SLFN5 SLIT2 SLITRK5 SLTM SLU7 SMAD2 SMC1B SMCHD1 SMG1 SMIM13 SMIM29 SMIM43 SMU1 SMURF2 SNIP1
SNRK SNX12 SNX30 SOAT1 SOCS4 SOD2 SP4 SP8 SPAG9 SPARC SPART SPATS2 SPDL1 SPNS1 SPOCK1 SPOPL SPRED1 SPRR2A SPTLC2 SRP72 SSBP1 SSH2 STAG2 STC2 STEAP1
STEAP2 STEAP4 STIL STK17A STK33 STK38L STK4 STOM STON2 STRIP2 STRN STRN3 STX2 STX3 STX7 STXBP4 SUCO SUSD3 SWAP70 SYCP2 SYNGAP1 SYNRG TAB2 TAB3 TACC1
TAF13 TAF15 TAF1D TAGLN3 TAOK1 TARS1 TASOR TBC1D4 TBCEL TCF12 TCF7L1 TCP11L1 TDRD6 TEAD1 TENM3 TET3 TEX10 TFCP2 TFDP2 TFPI2 TGFA TGFB2 THBS1 THEM4 THOC1
THOC2 THSD7B THUMPD3 TIAL1 TIFA TIGD2 TIMM10B TIMP2 TIPARP TJP1 TLE4 TLK2 TLL1 TLR2 TM2D2 TMCC1 TMCC3 TMED8 TMEM131L TMEM156 TMEM178A TMEM237 TMEM98 TMLHE TMOD2
TMSB15B TMSB15C TMSB4Y TMTC2 TNFAIP3 TNFRSF10D TNFRSF11B TNFRSF19 TNFSF15 TNPO1 TNRC6A TOP1 TOR1AIP2 TOX TOX4 TP53INP2 TPM1 TPP2 TPR TPT1 TRA2A TRABD2A TRAF6 TRIM22 TRIM36
TRIM37 TRIM4 TRIM44 TRIM5 TRIP12 TRPC1 TRPM3 TRPM7 TRPS1 TSLIG3B TTC17 TTC21B TTC39C TTF1 TTL TTLL7 TUBA1A TUBB6 TUBD1 TUBE1 TUG1 TUT4 TUT7 TWIST1 TYW3
U2SURP UACA UAP1 UBA2 UBE2E1 UBE2H UBE2R2 UBN2 UBQLN1 UBR5 UBTD2 UBXN2B UGGT1 UHRF2 UNC119B UPF2 UPF3B USF3 USP13 USP32 USP34 USP53 USP9Y UTP15 UTP20
UTP25 UTP3 UTRN VANGL2 VASH2 VCAN VDAC3 VEGFC VEZF1 VEZT VGLL2 VHL VIM VKORC1L1 VPS50 VSIG2 WAC WASF1 WDCP WDFY3 WDHD1 WDR12 WDR26 WDR43 WDR75
WDR76 WDR82 WIPF1 WIPF3 WLS WNK1 WNT5A WRN WT1 WTAP WWC2 WWP1 XPO4 YAP1 YBX1 YTHDC1 YWHAE YWHAG ZBED2 ZBED3 ZBED5 ZBED8L ZBTB18 ZBTB26 ZBTB34
ZBTB35 ZBTB38 ZBTB39 ZBTB44 ZBTB47 ZBTB8A ZC3H12C ZC3H15 ZC3H8 ZC3HAV1L ZCCHC8 ZFP62 ZFP69B ZFP91 ZFTA ZKSCAN8 ZMYM2 ZMYM4 ZNF10 ZNF107 ZNF121 ZNF134 ZNF140 ZNF146 ZNF175
ZNF189 ZNF195 ZNF214 ZNF215 ZNF217 ZNF22 ZNF227 ZNF23 ZNF232 ZNF256 ZNF260 ZNF268 ZNF277 ZNF280D ZNF281 ZNF326 ZNF329 ZNF33A ZNF33B ZNF347 ZNF35 ZNF37A ZNF417 ZNF426 ZNF440
ZNF462 ZNF507 ZNF510 ZNF532 ZNF551 ZNF557 ZNF561 ZNF562 ZNF569 ZNF570 ZNF572 ZNF587 ZNF605 ZNF608 ZNF618 ZNF623 ZNF627 ZNF638 ZNF641 ZNF644 ZNF662 ZNF664 ZNF678 ZNF697 ZNF699
ZNF711 ZNF724 ZNF736 ZNF737 ZNF776 ZNF780B ZNF814 ZNF827 ZNF83 ZNF841 ZNF845 ZNF850 ZNF852 ZNF90 ZNG1E ZSCAN29 ZSWIM6 ZZZ3

Gene list: GSE235066 4 V 3 CISPLATIN HUMAN
Study: GSE235066
